# levcycloserine-3789

Organism: Homo sapiens
Source: Harmonizome dataset CMAP Signatures of Differentially Expressed Genes for Small Molecules
Set type: small molecule perturbation
Association: gene-small molecule associations by differential expression of gene following small molecule perturbation
Measurement: gene expression by microarray

Increased expression (97):
- GALNT3 (polypeptide N-acetylgalactosaminyltransferase 3)
- EIF5B (eukaryotic translation initiation factor 5B)
- CYP4A22 (cytochrome P450 family 4 subfamily A member 22)
- CHRNA2 (cholinergic receptor nicotinic alpha 2 subunit)
- RPL37A (ribosomal protein L37a)
- COX5B (cytochrome c oxidase subunit 5B)
- DYNC1LI2 (dynein cytoplasmic 1 light intermediate chain 2)
- OAZ3 (ornithine decarboxylase antizyme 3)
- DHRS7 (dehydrogenase/reductase 7)
- RPLP2 (ribosomal protein lateral stalk subunit P2)
- HSP90B1 (heat shock protein 90 beta family member 1)
- RPAIN (RPA interacting protein)
- UBE2I (ubiquitin conjugating enzyme E2 I)
- CDC14B (cell division cycle 14B)
- MMP24 (matrix metallopeptidase 24)
- GFRA1 (GDNF family receptor alpha 1)
- PTCRA (pre T cell antigen receptor alpha)
- POU5F1B (POU class 5 homeobox 1B)
- GRSF1 (G-rich RNA sequence binding factor 1)
- GRM2 (glutamate metabotropic receptor 2)
- CYTH4 (cytohesin 4)
- ADGRG1 (adhesion G protein-coupled receptor G1)
- ITGB1 (integrin subunit beta 1)
- DNAAF1 (dynein axonemal assembly factor 1)
- FGF7 (fibroblast growth factor 7)
- HSD17B1 (hydroxysteroid 17-beta dehydrogenase 1)
- PVRIG (PVR related immunoglobulin domain containing)
- CNOT9 (CCR4-NOT transcription complex subunit 9)
- LINC00115 (long independently transcribed non-coding RNA 115)
- NUCKS1 (nuclear casein kinase and cyclin dependent kinase substrate 1)
- FSCN2 (fascin actin-bundling protein 2, retinal)
- GRM7 (glutamate metabotropic receptor 7)
- CT62 (cancer/testis associated 62)
- SLC10A1 (solute carrier family 10 member 1)
- SSX1 (SSX family member 1)
- NCKAP1 (NCK associated protein 1)
- HUWE1 (HECT, UBA and WWE domain containing E3 ubiquitin protein ligase 1)
- DGCR6L (DiGeorge syndrome critical region gene 6 like)
- KRT7 (keratin 7)
- SEMA4F (ssemaphorin 4F)
- E2F5 (E2F transcription factor 5)
- PRKAR1B (protein kinase cAMP-dependent type I regulatory subunit beta)
- ARL2BP (ARF like GTPase 2 binding protein)
- RPL27A (ribosomal protein L27a)
- WSB1 (WD repeat and SOCS box containing 1)
- HDGFL3 (HDGF like 3)
- FZD10 (frizzled class receptor 10)
- PCSK6 (proprotein convertase subtilisin/kexin type 6)
- BLVRA (biliverdin reductase A)
- YY1 (YY1 transcription factor)
- PXN (paxillin)
- ATP6V0E1 (ATPase H+ transporting V0 subunit e1)
- SLC11A1 (solute carrier family 11 member 1)
- C8orf44 (chromosome 8 putative open reading frame 44)
- PAWR (pro-apoptotic WT1 regulator)
- SNAPC5 (small nuclear RNA activating complex polypeptide 5)
- EEF1E1 (eukaryotic translation elongation factor 1 epsilon 1)
- PGK1 (phosphoglycerate kinase 1)
- BORCS6 (BLOC-1 related complex subunit 6)
- CACNA1D (calcium voltage-gated channel subunit alpha1 D)
- MX2 (MX dynamin like GTPase 2)
- SAP30 (Sin3A associated protein 30)
- UTP18 (UTP18 small subunit processome component)
- PRRC2C (proline rich coiled-coil 2C)
- EFR3B (EFR3 homolog B)
- CHRNA6 (cholinergic receptor nicotinic alpha 6 subunit)
- PMCH (pro-melanin concentrating hormone)
- LCOR (ligand dependent nuclear receptor corepressor)
- LINC00652 (long independently transcribed non-coding RNA 652)
- P2RX7 (purinergic receptor P2X 7)
- VDR (vitamin D receptor)
- HEXA (hexosaminidase subunit alpha)
- RPL38 (ribosomal protein L38)
- WAPL (WAPL cohesin release factor)
- LRCH4 (leucine rich repeats and calponin homology domain containing 4)
- RPL14 (ribosomal protein L14)
- EEF1D (eukaryotic translation elongation factor 1 delta)
- REL (REL proto-oncogene, NF-kB subunit)
- HMGA1 (high mobility group AT-hook 1)
- AGFG2 (ArfGAP with FG repeats 2)
- PTPN12 (protein tyrosine phosphatase non-receptor type 12)
- GART (phosphoribosylglycinamide formyltransferase, phosphoribosylglycinamide synthetase, phosphoribosylaminoimidazole synthetase)
- C22orf46P (chromosome 22 open reading frame 46, pseudogene)
- LTBP4 (latent transforming growth factor beta binding protein 4)
- CSDC2 (cold shock domain containing C2)
- LILRA2 (leukocyte immunoglobulin like receptor A2)
- GUK1 (guanylate kinase 1)
- GLYR1 (glyoxylate reductase 1 homolog)
- TXN (thioredoxin)
- NUDC (nuclear distribution C, dynein complex regulator)
- RAB2A (RAB2A, member RAS oncogene family)
- GPATCH4 (G-patch domain containing 4 (gene/pseudogene))
- FLOT1 (flotillin 1)
- TMOD1 (tropomodulin 1)
- ATN1 (atrophin 1)
- ING2 (inhibitor of growth family member 2)
- VDAC3 (voltage dependent anion channel 3)

Decreased expression (100):
- ADAM10 (ADAM metallopeptidase domain 10)
- ADGRL2 (adhesion G protein-coupled receptor L2)
- ANKRD36 (ankyrin repeat domain 36)
- ANXA10 (annexin A10)
- ARID3A (AT-rich interaction domain 3A)
- ARSB (arylsulfatase B)
- ATP8B1 (ATPase phospholipid transporting 8B1)
- B4GALT2 (beta-1,4-galactosyltransferase 2)
- BCL11B (BCL11 transcription factor B)
- C14orf93 (chromosome 14 open reading frame 93)
- C1R (complement C1r)
- CBS (cystathionine beta-synthase)
- CCNT1 (cyclin T1)
- CDH7 (cadherin 7)
- CFAP45 (cilia and flagella associated protein 45)
- CHM (CHM Rab escort protein)
- CHRNB1 (cholinergic receptor nicotinic beta 1 subunit)
- CINP (cyclin dependent kinase 2 interacting protein)
- CIRSR (corepressor of RBPJ and splicing regulator)
- COBL (cordon-bleu WH2 repeat protein)
- CPED1 (cadherin like and PC-esterase domain containing 1)
- DDX6 (DEAD-box helicase 6)
- DHX57 (DExH-box helicase 57)
- DNAJA4 (DnaJ heat shock protein family (Hsp40) member A4)
- DNAJC28 (DnaJ heat shock protein family (Hsp40) member C28)
- DNAJC3 (DnaJ heat shock protein family (Hsp40) member C3)
- DNAL4 (dynein axonemal light chain 4)
- DUSP9 (dual specificity phosphatase 9)
- EDAR (ectodysplasin A receptor)
- EGLN3 (egl-9 family hypoxia inducible factor 3)
- ETS1 (ETS proto-oncogene 1, transcription factor)
- FAABTP (fatty acid amide binding transmembrane protein)
- FAAP100 (FA core complex associated protein 100)
- FANCC (FA complementation group C)
- GJC1 (gap junction protein gamma 1)
- GPR19 (G protein-coupled receptor 19)
- GRTP1 (growth hormone regulated TBC protein 1)
- GSTCD (glutathione S-transferase C-terminal domain containing)
- H1-3 (H1.3 linker histone, cluster member)
- H3C3 (H3 clustered histone 3)
- H3C8 (H3 clustered histone 8)
- H4C4 (H4 clustered histone 4)
- HHAT (hedgehog acyltransferase)
- HIVEP3 (HIVEP zinc finger 3)
- JHY (junctional cadherin complex regulator)
- KDM7A (lysine demethylase 7A)
- KDM8 (lysine demethylase 8 (putative))
- KLHL36 (kelch like family member 36)
- KMT5A (lysine methyltransferase 5A)
- KRT4 (keratin 4)
- LINC00597 (long independently transcribed non-coding RNA 597)
- LMCD1 (LIM and cysteine rich domains 1)
- LOC257152
- LPAR3 (lysophosphatidic acid receptor 3)
- LRRK1 (leucine rich repeat kinase 1)
- MACF1 (microtubule actin crosslinking factor 1)
- MFSD6 (major facilitator superfamily domain containing 6)
- MMP3 (matrix metallopeptidase 3)
- MTMR12 (myotubularin related protein 12)
- NABP1 (nucleic acid binding protein 1)
- NEK11 (NIMA related kinase 11)
- NKX3-2 (NK3 homeobox 2)
- ODF2 (outer dense fiber of sperm tails 2)
- PAQR5 (progestin and adipoQ receptor family member 5)
- PGPEP1 (pyroglutamyl-peptidase I)
- PPP1R3C (protein phosphatase 1 regulatory subunit 3C)
- PRB3 (proline rich protein BstNI subfamily 3)
- PRKAA2 (protein kinase AMP-activated catalytic subunit alpha 2)
- QPCTL (glutaminyl-peptide cyclotransferase like)
- RBMS3 (RNA binding motif single stranded interacting protein 3)
- RNF19A (ring finger protein 19A, RBR E3 ubiquitin protein ligase)
- RPL23AP32 (ribosomal protein L23a pseudogene 32)
- RPS17P5 (ribosomal protein S17 pseudogene 5)
- SAYSD1 (SAYSVFN motif domain containing 1)
- SCIN (scinderin)
- SCUBE3 (signal peptide, CUB domain and EGF like domain containing 3)
- SERPINI1 (serpin family I member 1)
- SETD1B (SET domain containing 1B, histone lysine methyltransferase)
- SIRAL2 (SIR2 antiphage like 2)
- SLC25A40 (solute carrier family 25 member 40)
- SLC46A3 (solute carrier family 46 member 3)
- SLC9A5 (solute carrier family 9 member A5)
- SLITRK5 (SLIT and NTRK like family member 5)
- SMARCD2 (SWI/SNF related BAF chromatin remodeling complex subunit D2)
- SMU1 (SMU1 DNA replication regulator and spliceosomal factor)
- ST6GALNAC2 (ST6 N-acetylgalactosaminide alpha-2,6-sialyltransferase 2)
- STK16 (serine/threonine kinase 16)
- SULT2B1 (sulfotransferase family 2B member 1)
- TAF15 (TATA-box binding protein associated factor 15)
- TBL1XR1 (TBL1X/Y related 1)
- TET3 (tet methylcytosine dioxygenase 3)
- VGF (VGF nerve growth factor inducible)
- ZBTB33 (zinc finger and BTB domain containing 33)
- ZDHHC11 (zDHHC palmitoyltransferase 11)
- ZNF219 (zinc finger protein 219)
- ZNF286A (zinc finger protein 286A)
- ZNF324 (zinc finger protein 324)
- ZNF334 (zinc finger protein 334)
- ZNF385D (zinc finger protein 385D)
- ZNF76 (zinc finger protein 76)
